OGFOD1
Homo sapiens, Harmonizome dataset CM4AI KOLF21J CRISPRi Gene Perturbation Atlas

2-oxoglutarate and iron-dependent oxygenase domain containing 1.  (NCBI Entrez Gene Database, 55239)

Set type: gene perturbation
Association: gene-gene perturbation associations by differential expression of gene A following perturbation of gene B
Measurement: gene expression by RNA-seq

Increased expression (262):
PPP1R15A, HEATR4, C1orf116, SYDE1, NDST3, CDNF, ACVR1C, SLC4A9, VPS11, PROB1, OR2AG1, KCNJ2, NUDT7, IGFL3, SLC5A7, FAM3B, SCARA3, GUCA1B, SPAG16, TAS2R4, KLHL34, ZNF329, GJA5, HLX, ZNF284,
L3HYPDH, SLC5A9, EFNA3, CCDC85A, ZNF230, COLQ, PRDM12, BMP4, CHD1L, NPTX1, TMC7, SLC22A9, C12orf42, SPAG6, SLC10A3, TECTA, OLFML2B, CRYGB, NPIPA1, DTX3L, HENMT1, ZNF799, HAS1, ADAMTSL3, SENP8,
GUCY2D, GNAT2, GPD1L, PRSS35, ZNF343, LONRF2, FGF7, SPDYE5, LOC107986837, FHIP1B, TENT5C, PGGHG, RAMAC, STAT4, SAPCD1, FKBP7, ZNF223, SEMA4G, HS1BP3, SLC2A8, SRPK3, BRME1, PHETA2, ERV3-1-ZNF117, SPICP3,
CIMAP3, PRRT1B, H4C5, SHISAL2A, H4C4, NUDT4B, ATP5MGL, STPG4, TMEM121B, ECRG4, ARMC3, KCND1, SH3BP1, CD44, ZSWIM1, AKR1D1, FAM43A, CRLF2, ZBTB14, SNX22, CCDC13, IFIT5, PTPRN, OR1F1, SYNJ1,
GAS6, OR2A14, ADORA2A, COL13A1, SOAT1, ARMC12, HIVEP3, PPM1J, KLRF1, PIK3AP1, MYH15, BHLHA9, TFEB, CDK3, LOC390937, PCDHGA12, LRRC36, CNKSR1, ZNF784, PCP4, F11, ZBTB8B, ZNF543, TLL1, CAMK2B,
TDRD12, TRIM54, TMBIM1, DPRX, RAD51AP2, NGF, APBA3, BAIAP3, PCDHGB7, DACT2, STAT6, RINL, GHDC, MYO3B, ATP2C2, PLCG2, XK, EVPLL, CCDC186, PFN4, SLC25A35, INSL3, ADGRL4, TMC5, PPP1R13L,
KCP, PLA2G3, ENO3, ART3, ITGAM, OR4D1, FUT2, MUC19, VWA3A, DSC3, LIN7B, BMPER, ILDR2, CHRNA3, MAOA, EIF5AL1, AGAP5, INPP1, UFSP1, AZU1, TRAM1L1, REEP6, ITPKB, SMOX, OR2H2,
PXT1, R3HCC1, GREB1L, CD101, XIRP2, FRMPD2, CDCP2, SAP25, OR14A2, MFNG, TK2, TGM1, LPA, POU3F4, CLEC2L, ACE, PFKFB2, DHRS4, LETM1, RUMY1, HS3ST2, DYRK4, GRM2, EYA2, PRG2,
NUTM2E, RBP3, CYP46A1, DEPDC1B, RALBP1, SUOX, MMGT1, RBM28, TNPO3, MEGF9, PITPNB, CFAP57, SMIM13, EPB41, THAP3, HMGN1, COQ4, PKD1, NDUFA9, GALNT3, SPATA33, MKRN2, YPEL5, NEXN, GANC,
ZNF605, SYCP2L, MYRFL, CREB3, VPS35, ZHX2, RCC1L, TOB2, AACS, PLAA, OARD1, CCDC136, MTA3, ZNF785, CTDNEP1, ARL5A, FBXL18, PCDHA12, UBXN8, SKAP2, NPW, SPN, GADD45G, SLC25A13, PIM3,
FCRL5, IFT38, ZNF469, CDK2, DCTN6, ARL13B, BLOC1S5, NSD1, VBP1, ETHE1, ASB7, GAB1

Decreased expression (157):
C2orf42, HOOK2, GDPD1, PKN3, SLC7A6OS, ANKRD52, ATP10A, STK11, ZNF587, REC8, ACOX3, ZDHHC16, PPIL4, CNFN, FECH, KANTR, SPDL1, ENAH, GTF3A, HAT1, DBNL, FTCD, FAM227B, PEX11B, TPK1,
KTI12, ZBTB41, FBXL2, FRMD8, ZNF175, ARHGEF17, MPPE1, SLC4A11, ZFP57, ZNF888, DMAP1, SLC2A10, COQ10A, ZNF563, ZNF667, ZNF692, PKDCC, CYB5R2, CACNG6, LURAP1, CRBN, PIGM, NUDT14, FEZF1, C10orf143,
TNFRSF10A, AK7, PCBP4, NACC1, GON7, ADSS1, CD58, ALDH5A1, NTMT2, SLC4A4, SANBR, SCN1B, NCR1, ACTN3, SPRYD7, GRID2IP, U2AF1L4, MGAT4A, SNURF, NOMO2, KIAA0513, CABP1, MEX3D, PRKACA, PLCB2,
RAB40B, CLSTN3, SPIRE2, OSGEP, SPATA2, TBC1D12, MON1A, KIFAP3, NNAT, CYB5D2, CAV1, WRAP73, UBLCP1, GTPBP4, RNF14, SNCA, RIMOC1, C1orf198, NEDD4, TRAPPC13, DHRS3, GLB1L3, MIX23, EID2, GK5,
RPL10, DRAP1, TMEM209, LRRC40, BPHL, IRX2, ITM2C, ZNF791, BUD31, KLF6, TRAK2, CA8, ACOXL, HK1, CCDC181, ZNF665, MLX, JOSD1, CPNE7, DYNLT2B, MRPS35, MTNAP1, CAPN15, PLEKHH2, ZNF891,
SLC25A16, USB1, BRI3, ZFX, KCNIP1, RRP12, CLUH, LRPAP1, SDF2L1, LIG1, LYPLA1, SHOC2, YTHDF3, ABT1, MAP2, SPSB4, GSPT2, EIF2B5, GTF3C4, THAP4, SARS1, DDX11, CDC25A, ADGRG2, COL14A1,
FOXJ3, IRS2, LPP, ARHGAP22, NUDT21, TWF2, TAF5
